Organism: Homo sapiens
Source: Enrichr library LINCS L1000 Chem Pert Consensus Sigs
Set type: genes differentially expressed after treatment with a drug or compound
Resource: https://maayanlab.cloud/sigcom-lincs/#/Download

Up-regulated or higher (245):
CAPNS1, GNMT, ADIRF, P2RY13, ZNF331, HSPH1, PAX5, GRWD1, YME1L1, PCNA, MOCOS, SERBP1, BID, DHCR7, UBE2C, SMC1A, OXA1L, GPI, POLR2I, CHN1, PLXNB2, CRISP3, PLEKHB1, ZWINT, CFAP45,
RNASET2, CRISPLD2, HK2, ZBED1, CCT7, STC1, MAN1C1, LYZ, SF3B3, TPPP3, MCM5, FGL2, SF3B2, FRZB, DAP, PKM, CDH1, CPS1, PPFIBP2, RRM2, SVIL, MRPL12, LIMCH1, TBL1X, ESPL1,
NUDC, CFAP298, TENT4A, STATH, SMARCA1, MAF, FADS2, NKX3-1, RRAD, MCM2, GNA11, CRLF1, XRCC6, TMX4, MCM6, AXL, MNDA, CLGN, SEPHS1, ALOX5, PHF10, KDM1A, DEFA4, KIF18B, FAM13A,
TATDN2, ST3GAL5, TGFBI, AKR7A2, DKC1, PSMC3, MS4A6A, MPO, SNRPB, PRKAR2B, PAN2, TYMP, SLC22A4, GREM1, SLC38A10, HMGB2, ENO1, NADK, PIK3CD, MPP1, MID1IP1, RAD51C, KLHL41, IDH2, ODC1,
LTF, AQP3, HMGN2, USP13, CD8A, MB, DCXR, STEAP3, GLRX5, TNNC2, TUBB, TK1, TCL1A, SPINT2, NR4A2, PPP3CA, PRC1, CRKL, MAGEA3, PGD, STAR, TBCD, HNRNPD, GSTA1, ACLY,
TYMS, SNX13, ASGR2, SOX11, YBX3, CLEC7A, PON3, FST, PRKACB, FASN, ATP2A3, ALDOA, HHEX, IFITM3, SLC6A8, ID1, ZNF395, TNFSF13, CPE, SERPINA1, HNRNPM, RANBP1, PBX3, IMP3, PDLIM4,
IL11, TLR4, CNPY3, PER3, CHST15, SUPT16H, TOR3A, CSGALNACT1, NBL1, ATP6V0E2, UCP2, DLK1, PPOX, TLR2, USP11, THAP7, FABP6, CD14, MS4A3, ACTA1, SLC29A1, NUSAP1, TTN, ROBO1, PIP,
NASP, PTGES3, MYBPC2, DHCR24, SRM, CDKN1C, ZNF804A, CBS, DDAH1, NVL, ISG15, PDZRN3, PTP4A2, RRS1, KIF1B, CXCL9, TUBB4B, RAB31, ARG2, L1CAM, TGFB1, TPSAB1, FTO, TPSB2, ARNT2,
FADS1, HSPA6, PSCA, SMCO4, CFD, MAMLD1, LGALS2, CHMP6, MAGEA12, S100A2, HSPA4, PITX1, ABAT, SCD, MAGEA6, NAAA, PRDX2, HLA-DQA1, CKB, PGAM1, HNRNPU, HMBS, ENO3, TFRC, PLAAT3,
AFF1, ADA2, ACTC1, P4HB, TBC1D9, TRMT5, CSTA, TMT1A, RYR1, SHTN1, ERBB3, CD40, MNS1, INPP5A, TRIM24, HOMER2, NR2F1, NMU, FKBP4, CLC

Down-regulated or lower (243):
SCRG1, PFDN4, CD34, HMOX1, ARHGAP29, CXCL1, CD52, WIF1, ZBTB38, TM4SF4, PLAG1, RPS4Y1, AREG, NEK7, CTSD, GABARAPL2, SH3GL3, PTGER4, LY75, UPP1, ITM2A, SPRY1, RWDD1, SAT1, KRT2,
IFI27, MT1X, NFAT5, GAS1, OPN3, VIM, PLS3, GPM6B, NOTCH1, DEFB4A, ZNF91, KLF4, HTR2B, ENC1, ADGRL2, ATP10B, GJA1, ICAM2, CXCL3, XYLT1, FABP4, TWIST1, CD69, YPEL5, MCL1,
KLF6, NMRK1, ARL6IP5, MMP19, DSG3, PROM1, PCSK1N, QPCT, SMAD3, FRMD4B, TSPO, ITGB1BP1, ARHGEF3, PTHLH, TMEM100, TAC1, HTRA1, MSX1, CEACAM7, INPP4B, ATF3, TIPRL, TBPL1, CX3CL1, NEDD9,
HEXB, CLIC5, CDH5, UGCG, SRPX, PTCH1, HSD17B11, CIAO3, IFI16, BCHE, SLC26A2, SOX17, FOXD1, PRR5L, LMO4, RGS4, BAALC, RHOC, PHACTR1, VAMP1, CRYBG1, ANXA1, SPRY2, SMURF2, NRIP3,
PTGS2, LDB2, PTX3, ATP6V1D, CXCL8, RABAC1, REXO2, ARAP2, ASPN, LGALS3, KDM5D, S100P, CAMLG, SPINK1, NCALD, NPIPB3, MRPS16, PPBP, MGLL, CDO1, NRCAM, KRT14, CCN1, TUBB2A, RLF,
PI3, PF4, FZD6, ZNF586, IFNGR1, NRN1, GOLT1B, FLRT3, SPIN1, CLDND1, TYRP1, KLF10, NRIP1, LYPLA1, TCEAL9, RAP2A, ADA, RALA, CCL20, CD44, LCN2, CXCL6, RBM34, BICD1, BEX1,
VWF, SRGN, SPOCK1, TUBB2B, GSAP, BTG1, HPGD, ERGIC2, SNAP25, CALB1, SLIT2, CELF2, BGN, CXCL2, IARS2, CRABP1, PRKD3, PIK3C2A, EMX2, RAB11FIP1, DDX3Y, TIPARP, CXCL5, BCL2A1, RGS2,
SPON2, DNAJB9, ZBTB10, F2R, LSM1, HOPX, FAR2, HSPA2, PLAT, BRD2, BTG3, SMAD5, BAMBI, RASGRP1, ANGPT1, GABRP, RND3, RIMBP2, EMP1, EIF1AY, DAAM1, GABRA2, PCK1, ARPC2, DPH2,
TACC1, PRKCQ, KLK6, IER5, ABCB1, RGS20, AOC1, BEX3, STUB1, ESR1, ZNF277, COMMD8, FGF9, S1PR1, PLSCR4, SPINK2, RGS1, GSTP1, ABLIM1, KLK10, KLHL24, MMP7, ECM1, UQCRH, KLK11,
SFRP1, SPP1, EFNB2, DDHD2, STK17A, SESN1, CEACAM5, LGALS4, ATP6V1H, PLA1A, CGRRF1, RECQL, MAFF, TPST2, CDH17, KRT20, FABP5, PMAIP1

Gene list: Tiapride
